# CPC019 PC3 6H-BRD-K57678861-10.0

Organism: Homo sapiens
Source: Enrichr library LINCS L1000 Chem Pert
Set type: genes differentially expressed after treatment with a drug or compound
Resource: https://clue.io/

Up-regulated or higher (21):
ERG, APOE, DMWD, CA4, HSD17B11, CHAC1, APBA1, PTK2B, SLC14A2, CYP51A1, HDAC6, CAPRIN1, COL4A3, NOS3, RTN3, IL22RA1, ATF1, CALHM2, LRPAP1, PAX8, STX1A

Down-regulated or lower (7):
ABHD6, RECK, OXA1L, NR3C2, ZNHIT2, EGLN1, TFDP1
